# COX5A

Organism: Homo sapiens
Source: CM4AI KOLF21J CRISPRi Gene Perturbation Atlas, Harmonizome

Up-regulated genes (338):
IFI16, GSTM5, SLC12A2, GJB3, IFIT1B, LCN12, CFAP61, PAPOLA, RGPD3, ARCN1, SLC2A5, SMIM17, PSTPIP2, SHISA9, FOLH1, MYBBP1A, GAGE10, HRCT1, ZNF230, SAG, MIA, E2F3, RTRAF, RBBP8NL, RPL12,
NMRK2, DPY19L4, FIMP1, SLC35G6, KAZALD1, LAMTOR1, MNX1, FAM194C, ESYT2, DYNC2I1, MRAP2, HSPB6, KMT2D, ALLC, LRRC63, COX6B2, KLHL8, NAT2, RPL27A, RSPH4A, TBC1D28, ADORA2B, GDF9, SMTNL1, UCN,
BTF3L4, HSBP1, WDR64, BOD1L1, PSAT1, LMBR1L, DNAJC5B, GTF2E2, CLEC14A, NPPA, RFPL1, FOXD1, TNKS, CD22, RPL10A, FGF10, ARSF, SPEGNB, AZGP1, DDX27, TUBB2B, TMPRSS9, DET1, LRRN1, HDAC4,
PRDX3, DENND2C, TP53INP2, FGR, NQO2, RPS15A, RPL5, TRPC5, SPINK6, SYCP2, CLDN1, PAX7, CENPA, PECAM1, ANKS4B, RPL19, PPP1R16A, RPL7, OR56A4, CCDC73, PCDH8, GRXCR2, C20orf204, MYL5, GCKR,
ACSBG2, KCNE2, RPE65, KLF2, GH1, C8orf90, EEF1A2, SLC36A3, LEFTY1, COQ8B, CPO, CCDC92, CDC5L, SAMD5, DHRS7C, PAG1, CEACAM20, EEF1D, HAL, RGS13, INTU, H3C8, RPL35, PRDM12, VSIG10,
SLC11A1, TREH, SLC25A4, PHTF2, PLAAT4, NOTCH2NLR, RAG1, ZNF280C, DDO, CALR3, SNX3, RPL41, PLPP1, LOC124906010, C1QTNF9, SLC35B2, HEMK1, BFAR, GCM2, IQUB, AP1G2, RPL7A, MS4A3, CYP7B1, STOML2,
CAPN9, RPL10, PMS2, OR13G1, TMEM167A, GOLGA6L4, SLC23A3, ANXA2R, TPSD1, FSD2, LORICRIN, APOE, NUDT2, SLC25A42, DDT, ADAT3, SMPX, RPS24, CSF1R, LAMA1, RAB36, EEF1A1, ZNF467, ZNF706, SEMA3G,
PLEKHH2, TALDO1, BRI3, MAPK1IP1L, RPS18, RPL11, RPS2, SPMAP2L, CFI, SMOC2, DDX53, IL9R, ISL1, CCDC121, CFAP52, TPT1, WDR54, SGO1, TMEM45B, PLAAT3, CTNNAL1, MUC13, PARP4, PCDHGA2, TTC1,
C1QTNF1, MMP17, CNIH4, SLC9A3, NDUFS7, TBX10, ABHD15, C19orf18, ZDHHC11, KIAA0586, ZAN, MYBPC1, SLC17A8, CARM1, FOXL2NB, OR51I2, POLR2B, RPL14, AQP3, ESPNL, FGF16, EEIG2, KCTD4, CD5L, DEFB107B,
FOXS1, RPSA, GLB1L3, OR1C1, TBC1D10C, GGT6, TMEM191B, SRPK3, FPR2, GRM5, UGP2, ZNF622, RPS12, STMND1, CD244, SKIC3, ACOT1, RPL30, CLDN14, GPR75, TMEM40, STOML1, TUBA4B, EXOC3L4, RGS21,
OTUB1, FES, OR13C3, RAD51AP2, SPMIP3, PBX2, NOG, LRTM2, KCNN4, MDFIC2, FOXC1, LAMB1, DUSP8, NFE2, MARVELD2, CHI3L2, CCDC178, WIPI2, APOD, PLCZ1, CLDND1, RNF113B, HORMAD1, PLPPR1, TPK1,
MRPS11, RPL13, GOLGA8R, RPL34, PCDHGB1, HBM, PIAS1, GOLGA8M, PFDN5, FGF21, HSPA8, CCDC13, SDR39U1, CACNG6, SOSTDC1, NPM1, GAL, LHCGR, NKPD1, ZNF503, ADISSP, SRL, HYAL4, CXCL14, NLRP6,
TAS2R46, GADD45G, MRPL42, EXPH5, FTL, GJC2, CDHR5, SOST, ATP1A4, RPS23, LSMEM1, SERTM2, IL36R, PHOSPHO1, IL22RA1, POLR1D, NOX1, CATSPERZ, IGFL3, SEMG1, RPS4X, SLC51A, EIF4A2, BTN3A3, ZAP70,
FUT3, CD24, ATXN7L1, TXLNG, PIAS3, ZNF703, LY6L, TOMM20, RPS20, RPLP0, LRRC53, RPL22L1, VTCN1
